Screen: Cell-essential genes in 8-MG-BA
Species: Homo sapiens
Database: BioGRID ORCS
Description: Genes with a Scaled Bayesian Factor (BF) greater than 0 were identified as fitness genes (hits) for this cell line in this CRISPR screen. The modified BAGEL analysis computed gene-level BFs by the sgRNAs by averaging them instead of summing them. A 5% FDR threshold was used.
Cells: 8-MG-BA (Glioblastoma Cell Line)
Setup: Timecourse, 14 Days
Phenotype: cell proliferation
Library: Human CRISPR Library v.1.1 (CRISPRn, knockout, Cas9)
Format: Pool, negative selection
Genes scored: 17995
Analysis: BAGEL
Hit criterion: Score.1 (Bayes Factor) > 0.0
Study: Behan FM (2019), PMID 30971826

Hits (1944):
HSPA9, HSCB, HINFP, GTPBP4, GPX4, GINS2, CIAO2B, ERVW-1, ERH, EIF4E, EIF1AX, EEF1A1, DTL, DKC1, DDX49, DBR1, DARS1, CRNKL1, INTS11, CPSF3, CKAP5, CHMP2A, CENPN, CENPK, CDC27,
CCT8, CCT3, CCNK, SPOUT1, BIRC5, BCL2L2-PABPN1, BANF1, AURKB, ARIH1, ALDOA, ABCE1, YARS1, XRCC6, WEE1, VCP, USP17L5, UPF2, UBL5, UBE2I, UBA52, TUBB, TUBA1B, TRAPPC3, TOP2A, TIMM9,
TIMM23, THOC2, SS18L2, SRSF3, SRSF2, SRP54, SOD1, SNRPG, SNRPF, SNRPE, SNRPD3, SNRPD1, SNRPA1, SMU1, SMG6, PRELID3B, SF3B5, SF3B4, SF3B6, SF1, SARS1, RSL24D1, RRM1, RPS8, RPS7,
RPS4X, RPS28, RPS23, RPS20, RPS19, RPS15A, RPS15, RPS14, RPS12, RPS11, RPL7A, RPL7, RPL5, RPL37A, RPL34, RPL32, RPL30, RPL26, RPL23A, RPL23, RPL21, RPL18A, RPL17, RPL15, RPL13A,
RPL13, RPL12, RGPD6, RCC1, RBMX, RAN, PSMC2, PSMB3, PSMA7, PSMA6, PSMA3, PSMA2, PRPF38A, PRPF31, PRPF19, PRELID1, PPWD1, PPIL2, POLR3B, POLR2K, POLR2B, POLR2A, POLD1, PMPCB, PLK1,
PKMYT1, PHB2, PHB1, PFDN6, PCNA, ORC6, NUTF2, NUP133, NUBP1, NPIPA5, NOP58, SNU13, NEDD8, NDUFC2-KCTD14, NARS1, MED6, MDN1, MAGOH, MAD2L1, LSM3, LSM2, LONP1, KIF23, KIF11, IARS1,
COPS6, POLR1F, PSMD11, H2BC15, PPAN, ERCC3, COPB2, SEC13, WDR43, ANAPC10, PSMG4, UBTF, GTF2B, RPP25L, CDK1, SF3B3, PRIM1, VPS28, PAFAH1B1, ILF3, CHMP4B, MCM7, WDR33, PUF60, CDC23,
ESPL1, MARS1, MFAP1, OGT, CCT6A, PSMB6, RPL8, RPS18, WDHD1, DDX54, PSMA1, GLRX5, CDK9, SNRPD2, FAM86B1, RPL36, RPL38, RPL6, SEH1L, CSE1L, GEMIN8, LAS1L, HJURP, PRC1, GTF2E1,
KRR1, RRN3, CDT1, EFTUD2, TAF6, VPS25, VARS1, SPC25, LCE1E, ERCC2, U2AF1, TRNT1, DHX37, COPS5, RPL11, ALG2, MAD2L2, RSL1D1, RPL3, NSL1, SRP19, NCBP2, KAT8, SBDS, RPL10A,
NAPG, SMC4, NIFK, SACM1L, RTF2, POLR2C, USP39, UBE2M, GSPT1, RINT1, LSM5, GINS1, TUBGCP4, CHEK1, INTS9, TICRR, SART3, EIF4A3, ACTL6A, CIAO3, TIMM10, RPL27A, POLR3A, COPB1, WDR75,
DHDDS, CENPM, RPP38, NUP93, TCP1, HNRNPK, ECD, LETM1, PSMC5, GPN2, NOP2, DDX56, RPAP1, ABCB7, PHAX, SPC24, CFAP298, TSLIG1, POLR2L, RBBP4, LTV1, BUB3, EIF3B, SF3A3, COPS2,
PSMB4, NVL, TRMT112, RUVBL2, RBX1, NAT10, PPA1, FBXO5, VMP1, GTF2A2, EIF3A, RBM17, RPA1, GPKOW, CCNA2, EIF2B4, UPF1, UFD1, TBL3, SNW1, CPSF2, PRMT1, RPS5, DAD1, TIMM13,
PSMC4, RPL27, PAM16, MCM3AP, TOP3A, RPA3, ACTR10, EXOSC6, USP5, ARMC7, SKIC8, TUBG1, LTO1, ATP5F1A, EEF2, NUP85, GNL3, RPL36A, KCMF1, TTC27, RPS21, CARS1, WDR18, SNRNP25, SRSF7,
POLR2F, ELAC2, AARS1, GTF3C1, RFC2, HAUS1, EIF2B2, PRPF40A, UXT, ISCU, RPL31, EIF3D, LUC7L3, CDC45, KIF4A, TPT1, PSMB7, MED11, PSMB5, FDXR, NOP56, CDC20, SNRNP27, MAK16, COPZ1,
PMF1, GGPS1, UBA1, RANGAP1, PSMC3, POP1, SNUPN, EIF2S3, FDX2, CENPW, GPS1, PPP1R11, RPL7L1, DNM1L, MTBP, ANAPC1, RPS3, TSR2, RAD17, RPSA, CTDP1, SSU72, HTATSF1, HEATR1, GEMIN6,
POLR3K, PLK4, IGBP1, TONSL, SPDL1, EIF3F, NAA50, EXOSC3, HCFC1, BUD23, LARS1, TOMM22, GTF2E2, RFC5, RPL19, RBM14, MRPL34, H3C14, PSMD3, EPRS1, PSMB2, CDC16, EXOSC2, MED20, RACGAP1,
DUT, SLU7, NCAPG, ANAPC4, NOP16, NAA15, MRPS33, NOL9, HYPK, LSM4, FARSB, H2BC3, CHAF1B, RCL1, DDB1, SAE1, PWP2, UTP25, NAPA, NSF, MED4, PFDN2, ATP6V1A, TRAPPC2, MFN2,
POP5, EXOSC4, UBE2N, PSMD6, EFL1, MED31, SDE2, RFC3, RNF20, NELFCD, DNAJA3, INTS6, TXNL4B, NPLOC4, WARS1, GPN1, ZPR1, GEMIN5, SRSF1, CDC7, H2BC7, PRPF4, RPL18, ABT1, SUPT6H,
MCM5, EXOSC7, FNTA, KARS1, XRN2, DYNC1I2, PSMA5, POLR2G, NOL8, DDX18, SRBD1, SUPV3L1, NUDT21, CLP1, PES1, SNAPC3, DEFB103A, RRP7A, CHCHD4, MPHOSPH10, SPRTN, GINS4, TBCB, RPL24, PWP1,
SMC3, RPLP2, DDX21, NCBP1, COPA, RPS24, TTC1, RRP15, MED28, PCBP2, CEBPZ, HAUS7, POMP, ZCCHC9, U2AF2, HNRNPL, ATR, HAUS3, RPS16, RACK1, WDR82, AQR, PSMD12, PNPT1, PMF1-BGLAP,
DHX15, DDX20, TRIAP1, RPS9, NOL6, QARS1, RFC4, NUF2, PSMC6, YJU2, TPR, RPL35A, H3C13, UTP15, EIF2B5, MRPL17, INTS4, PLRG1, LSM7, GRPEL1, VRK1, GTF3C5, ZRSR2, RPL14, PSMD1,
AAMP, INTS7, USPL1, SKP1, POLR1B, ORC1, FAM32A, DONSON, CRCP, CDC123, SMC5, TIMELESS, EIF3I, CTCF, XRCC5, TXNL4A, ETF1, DDX47, SMNDC1, NUP50, MRPS14, NKAP, RPL4, PDCD7, DDX10,
RPLP0, RNMT, RABGGTB, PSMB1, PPP1CB, POLR2I, IMP3, FARSA, EIF2B3, PCID2, EIF1AD, WDR3, BUD13, NRF1, POLE2, PSTK, XAB2, SDAD1, ALG1, POLE, LYRM4, DMAP1, ACTR6, SNAPC4, PPP4C,
RRP9, CDC26, BRF2, SEM1, SNAPC2, DENR, TIMM44, POP7, AFG3L2, ARL2, POLR3F, SPCS3, DYNLRB1, SNRPB, HAUS4, PGAM4, TTI2, DDOST, MRPS5, NOP10, TIMM29, TOPBP1, TAF7, FIP1L1, SYMPK,
RASA4, RPLP1, FXN, YAE1, UTP20, PPP1R8, EIF6, DNLZ, EXOSC9, SNRNP70, RARS1, 729574, NUBP2, BRF1, BCAS2, RPA2, CDK11A, MT1E, NGDN, RPL22, DDX51, IMP4, LSG1, E2F3, LCE1A,
RPP30, ALG1L1P, RIOK1, POLR2H, POLR1C, DHX16, RRM2, PGK1, RBBP6, CSNK1A1, THOC7, NSMCE1, TRAPPC8, NRDE2, RAE1, GTF2A1, ILF2, CENATAC, HMGCS1, SF3A2, GEMIN4, IPO7, PPP1R12A, HARS1, RPF2,
SGO1, PPP2R2A, CCT7, TOMM40, SLC7A6OS, MED30, DDX59, MTREX, KIF18A, CDIPT, MZT1, AFG2B, RPS13, PSMG3, RRP1, RMP64, DDX24, PRMT5, NUS1, H2BC9, UTP18, HAUS2, ACTR2, CCAR1, AATF,
RRS1, ZCRB1, INTS8, TRMT5, RPP21, DDX39B, RHOQ, FCF1, MCM2, HNRNPU, CMC2, DCTN6, DDX23, WDR73, INTS12, DPH3, H2AC19, DHPS, TAF1B, TEX10, ATP6V1E1, SRSF11, RBM22, GEMIN7, TXN,
WDR70, SRFBP1, SENP6, TFIP11, DCTN4, CNOT3, INTS2, MEPCE, PCF11, RIOK2, DTYMK, MRPL41, MARS2, MRPL45, BRIX1, CDC42, COPS4, NOPCHAP1, GUK1, CCNB1, HMGN2, LCMT1, TBCD, NEDD1, PPP2R1A,
HNRNPH1, PGGT1B, BMS1, ISG20L2, KPNB1, SAP30BP, TUBGCP3, TAF1C, SRPRA, NELFB, MRTO4, SSRP1, NOC2L, CSTF3, SEPSECS, CDK12, TUBGCP2, CFAP20, COPE, CCNE1, GTF2F2, CWC22, CENPA, POLA2, MYBBP1A,
TNPO3, POLR2E, NOB1, STX18, NUP155, WDR25, INTS3, CCNH, SCFD1, CDC6, PRPF38B, NUP43, PDRG1, WDR12, ITGAV, NUP160, NELFA, NOL10, NDUFB3, THOC5, ZNF143, CTNNBL1, PKM, COPS8, DHX9,
TAF1, MMS22L, NMD3, WDR36, BOP1, CCNL1, ZBTB11, RAD51, DAP3, POP4, SMC6, SF3A1, PSMA4, NIP7, MRPL19, RPL35, SNRPB2, ANKLE2, TSG101, CENPC, BUB1B, KANSL2, NOM1, NPAT, PAK1IP1,
URB2, ELP2, GTF3A, LSM11, POLR3C, TOP1, TUBA1C, YKT6, PPP1R7, ZBTB35, ARCN1, SNAPC5, NUCLEOLIN, THG1L, HSPA8, EIF3C, GBF1, NOL7, MED22, SETD1A, EXOSC8, RPS6, DHX36, MRPL43, POLA1,
MRPL58, GNB1L, MRPS35, CDK7, CINP, CSNK2B, CLNS1A, MRPL47, DNMT1, GTF3C4, PELP1, RAD1, TTK, MCRS1, WDR77, HNRNPM, ATXN10, ATP5MG, RBBP8, MTOR, UTP6, EIF3E, SKA1, BIRC2, ELOB,
DNAJC17, RPS2, MMS19, UBE2D3, UBE2L3, CHMP7, WBP11, SEC61G, TPI1, PNO1, NOC4L, PREB, EIF5B, NAA38, KRTAP5-6, PSMD4, NUP214, EIF3G, MAX, SUGP1, ELP1, ELOC, RPP14, GOLGA6A, MAT2A,
NSA2, BUD31, MAD2L1BP, INTS15, TARS1, RPS25, WDR55, EIF5A, SNAPC1, POLD2, POLR3E, UTP23, GARS1, TUT1, U2SURP, H2AC17, RBM19, UTP4, THOC3, AFG2A, SNRPA, ESF1, MYC, CWF19L1, ATP6V1B2,
LIN52, ALG11, PRPF8, SMG1, ESS2, NOP14, SNRNP35, TAF10, CHMP6, TUBGCP6, ICE1, SMC2, SF3B2, RABGGTA, RHEB, RBM25, CDK2, RNPS1, MASTL, USP10, SOD2, GTF2H2C, ELP4, MAP3K7, DDX27,
PMPCA, TMA16, INCENP, GFER, NDOR1, EIF2S1, SLC39A7, CCDC59, VIRMA, LSM6, GTF3C2, ELP3, POLR1H, CDC5L, H3C15, ZNG1C, NOP9, NACA, RNPC3, MRPS10, ZNF407, HSPE1, WBP1, FAAP24, TRAIP,
TANGO6, GLRX3, BRD4, LCE2A, SMC1A, ANAPC5, MCL1, SRF, NUP205, MRPL55, G6PD, PISD, NLE1, POLR2D, EIF3CL, DHX38, URI1, TIPIN, TPX2, CENPE, TRRAP, SRRT, HSPD1, PABPN1, GTF2H1,
VDAC1, PSME3, DR1, LAMTOR3, DYNC1H1, MRPS18C, ZWINT, POLR1E, EAPP, COXFA4, RNF113A, TMEM258, CSTF1, PAXBP1, RNF103-CHMP3, SIN3A, GTF3C3, PAX3, DPAGT1, TBC1D3F, TSR1, TARDBP, FTSJ3, TIMM22, ATP6V0C,
ZNF207, PHF5A, TP53RK, CHAF1A, ATP2A2, PSMD7, MIS12, RPF1, VHL, MED27, MCM3, NRBP1, ARF4, SLBP, CCT2, TUBGCP5, PSMD14, BUB1, PSMD13, SRP68, DDX41, MRPS21, NAA25, HAUS6, RRP12,
PPP1R2, WDR5, MIX23, RTCB, SLC9B1, PRR13, MED21, GRWD1, C2orf76, SLC35B1, ALYREF, TIMM8A, BANP, ATP5PD, LLPH, CDC73, MRPL44, RRAGA, ATP5F1D, RWDD4, URM1, NDUFA8, GTF2H2, POLD3, PDCD5,
MCM6, PFDN1, HMGCR, PNN, PLGLB2, ERCC6L, SINHCAF, TRAPPC13, PRPF6, PRKRA, MRPL30, CCT5, EEF1B2, EIF5, DHX8, CEP192, GTF2H3, SBNO1, DIS3, GTF2F1, ENY2, RNF168, PGAM1, GGTLC2, EWSR1,
SHQ1, NAA20, TAF2, SRCAP, HUS1, SURF4, UBB, RPL37, ATP6V0D1, H2AC20, H2AC14, SMARCA5, SUGT1, TUFM, TSEN34, PSMD2, BARD1, NFS1, METTL16, MRPS18A, DDX52, CCDC38, MRPL38, LIMS4, TXNRD1,
HDGFL2, ZNF335, UBA6, SRP72, RBMXL1, SRP14, ENDOG, RPP40, RFC1, GNL2, SMG5, UQCRFS1, PTPN20, OTUD4, TCOF1, RPAP3, HNRNPA2B1, HAUS8, RTEL1, SAMM50, BCCIP, NHP2, DSN1, GINS3, H2BC4,
ZNF486, CHD4, CCT4, ZNG1A, MRPL4, FEN1, H2AC15, UBAP1, FBL, ALG14, CACTIN, MRPL11, FCGR1BP, POTEM, NDC80, SKP2, CDC37, PPIL4, H2AC12, UBA2, WDR24, RBBP5, SPCS2, MRPL36, SRP9,
IARS2, TTF1, UTP14A, COX20, SON, CHERP, MRPS25, DNAJC11, CTU1, RPS10, MIS18BP1, TAF8, H2AC16, CNOT1, CHCHD1, STYX, TMEM183A, EIF3H, EXOSC5, TIPRL, FSAF1, RAD9A, HNRNPC, DDX46, TEX46,
SSB, CHCHD2, PFDN5, MYH9, GOSR2, FKBP1A, ELP5, UBR4, CTU2, MRPS11, CPSF6, DBF4, DHFR2, POM121C, PRCC, IDH3A, CWF19L2, RFPL4A, NDUFB9, EP400, FNTB, TRAPPC1, UBE2NL, ACTR3, ORC3,
NME2, ANTXRL, MTPAP, UPK3BL1, MT1B, SRPRB, H2BC11, NSMCE3, TSC22D2, THAP5, SLC25A3, MRPL24, ORC5, ABCF1, KDM2A, NFYA, CRKL, E4F1, EIF2S2, PRPF18, SFPQ, PPP2CA, HIRA, KTI12, DDX42,
DCTN3, CRCT1, LENG8, GOLGA8R, BYSL, BTF3, TAF1A, TOMM20, EPC1, HDAC3, FBXO42, MRE11, AGAP6, KNL1, THOC1, TMEM126B, TRA2B, DCTN2, POLQ, MCM4, MYG1, THAP1, FAM91A1, AIFM1, FAR2,
LUC7L2, RTF1, ZNF574, GTPBP8, LAGE3, CIAPIN1, LCE2C, TRAPPC5, PCBP1, PSMC1, SMG7, PGD, AHCTF1, RPS27A, PRRC2A, SPDYE1, SMARCE1, RAD21, NOTCH2NLA, ICE2, MRPL37, ARID2, FRG2C, CENPL, RFT1,
CSTF2, CPSF1, KRTAP5-10, PITRM1, H3C11, TOR1AIP2, TNP1, LCE2D, CENPH, INTS10, POLR3D, MRPL57, RPRD1B, NOL12, KRTAP4-11, SART1, RNGTT, SUPT16H, MRPL22, ATP5PO, ASH2L, LCE1F, SNAP23, OIP5, ATP6V1D,
SFSWAP, TCEAL9, ORC4, TRIM37, AADAT, CITED2, CAB39, NAE1, H3-4, DNTTIP2, BACC1, ATP5PB, DNM2, RBM18, DPY30, RPTOR, QRSL1, RUMY4, MRPL23, POTEJ, TELO2, SANBR, RLIM, SUDS3, TADA2A,
GTF2IRD2B, EIF3M, URB1, H3C8, METAP1, IKBKG, RTRAF, NOP53, TTI1, PPP1R35, TBCA, MED7, PRDM10, CRIPTO, AKIRIN2, DUXA, EEF2KMT, GMPPB, PPP1R15B, MTIF2, PDCL, RAB28, WWTR1, COX7B, FCER1A,
RAMAC, KRTAP5-11, PLG, WAC, USP7, MRPL39, GAPDH, KRTAP4-4, ZC3H8, ANGPTL5, LSM10, SURF6, ARHGAP11A, SMS, UQCRC2, CKAP2, PQBP1, ECT2, INTS1, VDAC2, ACTG1, ADGRG4, BET1, CRLS1, OPA1,
NOC3L, NUP54, SKA3, YY1, CFLAR, EIF4G1, SSX2, SNRPC, UBE2H, DNAJC8, ALG10, MRPS34, MAPK1IP1L, ALG13, MED26, MATR3, ARMC5, CENPI, COQ4, METTL14, NUP88, DDA1, TAF9B, MTG2, ANAPC11,
YARS2, SNF8, OSGEP, ARPC2, CHMP3, DDX28, TRIR, MRPL32, EXOG, EBNA1BP2, DDX11, CIP2A, NDUFAF6, SSBP3, BCS1L, PTPN23, CDCA3, PLA2G4B, NDUFS5, CYCS, MIS18A, H3C1, SPMIP10, RAC1, PLA2G10,
MT1HL1, MRPL3, TIMM17A, ANAPC2, PIGY, MRPS30, CTDNEP1, NR2C2AP, INTS14, NPL, RBMX2, GMPS, ZNF830, RMP24, ATP6V1C1, MRPL20, RELA, DSCC1, COQ2, ALG6, NARS2, CUL1, NFYC, SDHC, GJB3,
XRCC2, C19orf53, ING3, MRPL46, PPP1CA, ATAD2, ATP6V1F, FMC1-LUC7L2, CTR9, GPX8, DRD5, TFDP1, GGTLC1, MED10, NCAPG2, FABP2, LIN9, BRWD1, ELOF1, DOHH, EEF1G, POLR1D, NUP107, ZC3H13, PDS5A,
LRR1, CMTR1, RBM39, PRDX1, RAD51C, HMGA1, AK6, GPN3, TOE1, PRKRIP1, RMI1, KLF16, HSF1, HAUS5, BNIP1, ZMAT5, KRTAP9-8, MRPL28, TRAPPC11, YJU2B, NUP62, NAA35, UTP11, CSTA, DCPH1,
CEP290, PNKP, SMARCB1, MRPS16, ZWILCH, NSUN4, ELF2, EIF1AY, NUP98, YTHDC1, CCDC66, ZW10, CACNG6, CIAO1, ELL, DDX55, CNOT7, LAMTOR2, RNF11, CLTC, ITM2B, PCDHGA1, MCTS1, MCIDAS, CXXC1,
YWHAE, SARS2, PELO, EOLA2, AK2, ATP5F1B, TAF12, WDR74, RGS13, ARPC4, VPS50, RTN4IP1, TLK2, MPHOSPH8, XRCC4, MCM10, NUP42, NPHP3, LCE2B, SIGLEC11, MRPS27, NOLC1, SUPT5H, NBAS, EIF1,
H2AC18, PRAMEF6, USP37, KRT1, YTHDF2, RAB21, OSBP, NSMCE2, C16orf90, GCSAML, EMC7, OSTF1, METTL9, PSMD8, CHD1, NASP, KISS1, MRPS26, KRTAP5-8, RFPL2, CDC40, KRTAP9-4, SAP18, KANSL1, HSP90B1,
CD9, AP3S1, ADAT3, CLSPN, MAEA, BAK1, L1TD1, DIMT1, C12orf75, HSD17B10, PTPN11, EIF3J, IPO9, DAZL, RNF8, PPP6R3, KAT5, MTO1, PRPF3, NDUFB1, ARL8B, MTRF1L, TSEN54, CP, RCOR1,
SCG5, SNX14, MTRF1, POLR3H, CNTRL, FAAP20, SLC25A38, GNL3L, NXF2, DNAAF10, CERS5, KRTAP19-7, PARL, NOA1, EFNA3, COPG1, TAMM41, MRPS12, GNAQ, RBM48, IK, NUP35, NXT1, F2R, POLR1A,
AP2S1, GABARAP, TGS1, LIPT1, RPE, H2AB1, ENTPD4, ZNF431, FCGR1A, CYP39A1, DDX5, MOCS2, BLOC1S6, WNT6, NRDC, NDUFAF2, COMMD3, SRSF10, GTPBP10, UBC, TBCC, PSG11, BMPR1A, BRI3, MRPL27,
TUBG2, NDUFC2, AP3B1, GABPB1, HYOU1, MTNAP1, TRIM61, DCTN5, APOBEC4, NDUFS2, RSPH9, ZNF468, HAPLN2, SPANXN3, MPV17L2, LARP4, MTERF2, XPO1, LARS2, CCDC174, UQCRH, KRTAP5-5, AKAP3, AIRIM, MEAF6,
SYF2, METAP2, AURKA, MATN1, RB1CC1, ANKRD36, SLC25A28, MRPL48, ATP5MGL, SCARF1, PRKAR2A, NDUFB7, H2AC4, DEFB106B, HOPX, ATP6AP2, CKS2, MAN1A2, DEFB103B, NUFIP1, ZNF705D, CTAGE9, POTEI, ISCA2, NFE2L3,
FAM168A, RPL28, INTS5, EMC2, CBX3, RILP, RHNO1, CDCA5, SKAP2, MRPL9, USP8, TAF1D, EXOC3, CELSR2, MED14, DDX3X, RNF40, SLC31A1, FAM13B, HSPA5, ERI1, MICAL1, MRPL18, OTOP1, PCNP,
PSMG2, EXOSC10, KCTD6, NCF1, ADH5, NUDCD3, LYRM2, NDUFB10, MBTPS2, CYB5R4, DYDC1, RC3H1, NDUFA3, FNBP4, SKA2, CHORDC1, AVEN, IRF2BP1, UBE3D, ADAM10, NFATC2IP, CHCHD3, YPEL5, PKN2, INO80,
POTEG, ANP32B, RMND1, ODF1, RABL2A, ATL2, NELFE, RGPD4, ERVV-1, RPRD2, RAP1B, NEK5, PARS2, BOLA3, PLGLB1, MRM2, STXBP3, MPPE1, ZC3H18, TBC1D7, GLB1L, ARHGEF33, ATRIP, PTMS, REV3L,
TMEM184C, KAT7, USP1, ATOX1, VBP1, NDUFB4, UBA3, SLC25A5, COX18, TYW1B, CXCL2, PPIAL4G, HIGD1A, MALL, STAM, ITPR2, GEMIN2, ATP6V0D2, ATP6V1G1, ATP1A1, POU2F1, RAVER2, PINX1, AHNAK, XRN1,
PTPA, YIPF3, NCAPD3, OTUD5, ALDH6A1, BCKDHA, VPS18, PXYLP1, GAR1, LETM2, POGZ, ATAD5, MTAP, H4C16, PAF1, TSEN2, PTP4A1, LRP6, RNF25, LIMS3, NUP153, PI4KA, PCDHB14, RAB41, RBM10,
KIF25, SAT2, FIS1, SOX30, EIF5AL1, BAZ1B, NDUFC1, TIGD4, ZNF705G, IL23A, VOPP1, MFSD11, HMGXB3, MYOD1, H2BC5, TNPO1, NIT2, NCAPH, FH, RPL26L1, CPSF4, DIPK1A, ZDHHC18, KMT2D, STIL,
NDUFAB1, TVP23C, UCHL5, ARHGAP8, BCL2L12, RPAP2, MRGBP, ARHGAP24, SLC25A46, TBCE, PPA2, KATNB1, H2AJ, IQCB1, RBM11, UBXN4, BRD7, AASDHPPT, LARP1B, MRPS2, LDHA, PIGL, RDM1, LHX4, RPUSD4,
IGFBP1, ZNF148, PLAC9, ZNF69, RNF139, DHODH, TSLIG3B, ZNF492, EEF1AKMT1, H2BC8, BPTF, NUDT4, BTF3L4, OLA1, PRKACA, UFM1, KCNJ9, AGBL3, COX17, WDR59, OXA1L, KRTAP12-4, VPS26A, ASNS, SDHAF1,
PRR3, KLRF2, CHRFAM7A, TMEM243, BMP5, MLST8, LRPPRC, PDSS1, VPS4B, MAST2, RPS19BP1, YEATS4, TEFM, AAR2, GTSE1, NDUFA9, H3-3B, HLA-B, ZNF670, TERF1, MPZL3, PYROXD1, PGPEP1, BAP1, NBN,
TFB2M, TRMT11, UBQLN4, RPS6KB1, COX6C, MRPL40, TARS2, IGFLR1, ZSCAN4, NRAS, EIF4H, NDUFA10, ZNRD2, NHLRC2, PIGC, CAP1, H2BC18, PAICS, DSCR4
